Organism: Homo sapiens
Source: Enrichr library Table Mining of CRISPR Studies
Set type: hits from tables of published CRISPR screens

Genes (10):
OBP2A, EEF1A1, KRT1, LGALS3BP, MAN2B1, EEF1A2, KLK1, ADA, NGF, BPIFA2

Set: Saliva proteomics muscular mdx dystrophy, PMC6537026 (Table2)
Study: PMC6537026
